Gene set: RG-13022
Species: Homo sapiens
Database: Enrichr library LINCS L1000 Chem Pert Consensus Sigs
Set type: genes differentially expressed after treatment with a drug or compound
Resource: https://maayanlab.cloud/sigcom-lincs/#/Download

Up-regulated or higher (245):
A2M, ABHD14A, ACAA2, ACOT7, ACTG2, ADA2, AKR1B10, ALDH1A1, ALDH3A2, ALG8, AMPH, ANP32E, APOD, ARHGEF9, ASPN, ATP5F1A, ATP6V0E2, ATP6V1D, AZU1, CA11, CADM1, CALB2, CCDC86, CCL5, CCL8,
CCNB1, CD14, CD200, CD36, CD38, CD40, CD84, CD8A, CD93, CDC20, CEACAM5, CEBPZ, CFD, CHGB, CHST7, CLEC11A, COL15A1, COL3A1, COL5A2, COL6A1, COPS5, COPS7A, CORO1A, CPA3, CPE,
CPQ, CRABP1, CRNKL1, CST1, CST2, CST3, CST4, CST7, CTSG, CTSK, CTSZ, CX3CR1, CXCL10, CXCL13, CXCL14, CXCL5, CXCL9, CYP26B1, DBP, DDX21, DEPTOR, DLK1, EFHD2, EGFL6, ELANE,
ENO2, ENOPH1, ENTPD1, EPB41L3, FABP4, FABP5, FABP7, FCER1A, FGG, FGL2, FGR, FMO2, FOXA1, GALC, GALNT1, GIMAP6, GINS1, GJA1, GNAS, GPM6B, GPN1, GPR37, GRIA2, GSPT2, GZMB,
HK2, HS2ST1, HSD11B1, HSPA2, IDO1, IFRD2, IGFBP5, IKZF1, IL6, ITGAE, ITM2A, JCHAIN, KCNMB1, LAIR1, LCK, LCP2, LRRC17, LRRC8D, LYZ, MAGEA12, MAGEA3, MAGEA6, MAGED1, MAN2A1, MAOA,
MAP2K6, MARCKSL1, MBP, MCM6, ME2, MGAT2, MGP, MMP12, MNDA, MRPL3, MT1X, MUC5AC, MUC5B, MYBL1, NAP1L2, NAP1L3, NFATC1, NHERF1, NID1, NOP2, NOP56, NOTCH3, NR2F6, NRN1, NTS,
OSBPL1A, PCNA, PCSK1, PDE8B, PDGFD, PDGFRL, PEG3, PER2, PFN2, PLCB4, PLD3, PLEKHB1, PLIN2, PLOD2, PLS3, PLXDC1, PRAME, PRKACB, PRKAR2B, PRKDC, PRTN3, PTPN4, PTPN7, PUF60, PUS7,
QPCT, RASSF4, RCAN1, RFC5, RGS5, RNASE2, RNASE6, RRAGD, RRS1, S100A8, SAMHD1, SCG2, SEH1L, SERPINA1, SERPINB5, SERPINB9, SERPINI1, SHOX2, SHQ1, SIRPA, SLC24A3, SLC39A14, SLC5A6, SNAI2, SNX10,
SNX11, SOX10, SPARCL1, SPINT2, SRPK2, SST, STAR, STAU2, SUB1, SUCLG2, SUV39H1, TBC1D31, TENT5A, TEX2, TFF1, TFF3, TGFBR3, THAP11, TLK2, TLR4, TLR5, TMEM14A, TMEM158, TMEM176A, TMEM176B,
TNFAIP6, TNFSF4, TNS3, TPSAB1, TPSB2, TRAPPC8, TXNL1, TXNL4A, TYMP, UGP2, VAMP1, VDAC3, VLDLR, VOPP1, VSNL1, VWF, WDR7, ZEB2, ZIC1, ZNF589

Down-regulated or lower (248):
ABCC4, ABCC5, ACAT2, ADAM10, ADIRF, AHNAK, AHSP, AK1, ALCAM, ALDH8A1, ALOX5, AMIGO2, ANKLE2, ANPEP, ANXA3, AREG, ARPP19, ASAP1, ATF3, ATP10D, ATP2B1, BCAR3, BICC1, BIN1, BIRC3,
BLNK, BST2, BTG3, C7, C9, CA12, CASP4, CAST, CAV2, CCNG2, CD52, CD55, CD59, CD69, CDC42EP3, CDK6, CDKN1A, CDKN1B, CHMP4A, CHST15, CIB1, CKS2, CLIC5, CNIH4, COL4A2,
COL4A3, CORO1C, CRK, CRP, CRYBG1, CSGALNACT2, CXADR, CYB5R2, CYP1B1, CYP4B1, CYP51A1, DAB2, DEFB1, DHCR24, DHCR7, DPP4, DRAM1, DSE, DUSP5, DYNLT1, ECM1, EFEMP1, EFNB2, ELF3, ELK3,
EMP3, EPAS1, EZR, FBN2, FEM1C, FHL1, FLNA, FLNB, FLRT3, FOLR1, FSD1, FXYD2, GABRE, GALNT6, GAS6, GDF15, GGT1, GLS, GMPR, GOLGA8A, GOLGB1, GRB7, HAVCR1, HERPUD1, HIC2,
HMGCS1, HOXD1, HSP90B1, HSPA5, ID1, ID3, IDI1, IFT57, IGF2BP3, IL18, IL1R1, INSIG1, ISL1, ITPR3, IVNS1ABP, KCTD12, KIAA0753, KIF14, KIF23, KLF6, KLF7, KLK6, KLK7, KLK8, KMO,
L1CAM, LAMB3, LGALS3, LPCAT1, LTB, LTBP2, MAMLD1, MARCKS, MBOAT2, MCL1, MECOM, MET, MGLL, MICALL2, MIOS, MME, MSMO1, MYO1B, NAGK, NAP1L1, NAV2, NDRG1, NKX3-1, NNMT, NPY,
NR2F2, NRP1, NT5E, OAZ1, OFD1, ORMDL2, OSMR, PAN2, PAWR, PCK1, PDE4B, PDZK1IP1, PELI1, PFKM, PLXNB1, PLXNB2, PMEPA1, PPOX, PPP1R3C, PRELP, PSAT1, PSMB8, PTGS1, PTN, PTPN13,
PTPN14, PXDN, QPRT, RABGAP1, RBM5, RDX, RNF11, RNH1, RPL10, RRAS2, RSRP1, SARAF, SASH1, SC5D, SCAF4, SCD, SERPINB2, SERPINE1, SETD5, SGK1, SH2D4A, SLC1A1, SLC25A37, SLC34A2, SLC38A1,
SLC3A1, SLC3A2, SLC4A4, SLIT2, SPR, SQLE, STK17A, STOM, STX1A, SWAP70, SYBU, SYNE2, TBC1D9, TCF12, TEAD1, TGFBR2, TGM2, TIPARP, TM2D3, TMEM243, TMEM41B, TMOD3, TMPRSS2, TMSB15A, TNFRSF10B,
TNIP1, TPD52L1, TRAF5, TRAM1, TRIB3, TSC22D3, TSPAN1, TSPAN13, TTC3, UBE2B, UBQLN2, VDAC1, VEGFA, VNN1, WFDC2, WLS, WSB1, ZBED2, ZBTB18, ZBTB20, ZFP36L1, ZNF586, ZNF83
